Organism: Homo sapiens
Source: Harmonizome dataset LINCS L1000 CMAP CRISPR Knockout Consensus Signatures
Set type: gene perturbation
Association: gene-gene associations by differential expression of gene A following perturbation of gene B
Measurement: gene expression by L1000 assay

Increased expression (250):
BIRC3, HOXB7, SELL, H2AC6, CXCL1, CXCL8, CSTA, NUDT4, ZNF589, CD69, SORD, H1-2, CCL20, TFDP2, LY75, PRAME, ADD3, CXCL3, SERPINB2, PITX3, GJA1, MAL, SLC3A1, SNHG32, S100A7,
WFDC1, P3H2, PRSS21, CHKB, AOC1, NFKBIE, RGS10, CCR7, KYNU, PIP5K1B, GALC, TBC1D31, AQP3, ZNF185, HSD11B2, ROBO1, KLF10, KRT5, ACP3, HOXB6, SRGN, SLC25A46, CEACAM6, MAT2B, TUBB2A,
LGALS13, CCNB1IP1, CSGALNACT1, POLE2, KLRB1, SVIL, CXCL2, COL4A5, LCN2, IL2RG, BTG3, PPP1R2, BCL2A1, SLC4A1, AKR1C3, MMP1, H2BC12, VNN1, NFIL3, SLC15A2, TSC22D3, RUBCNL, NELL2, ANXA3, DDIT3,
ZEB1, LRRN3, SLC22A4, CETN2, KMO, GYPC, YPEL5, TLK1, WNT5A, CRISP3, GSTM3, MLF1, TRH, CAMK2N1, SELE, MEIS1, ATXN1, STOM, LPAR6, ATF3, PCYOX1L, CCNI, LYRM1, DNASE1L3, IFT52,
RGS2, CAV2, ARHGAP15, BPI, CDC42EP3, SIDT1, DCK, DRC9, ID3, CD2AP, CD83, SRP72, CSRP2, XK, BAMBI, ZNF184, FOSL2, MAP2K6, LTBP1, JUNB, H2BC5, DUSP2, RASGRP1, ITK, IFI44,
MMP12, TCF21, IL6ST, ODC1, USP46, ICOS, PLK1, NIBAN1, PDE4D, CCL15, GPR171, COX7A2L, CDC42, DNMBP, SET, COPS4, CAB39, WLS, LAMC2, DNAJC12, APOBEC3B, OARD1, ZNF267, GCH1, ISG20,
SLC16A4, CRIPT, PTGER3, EAPP, TFRC, MRPS10, RLIG1, PIN1, ASNS, LCP1, MXI1, DDX50, AKAP11, IL15, GPA33, IVNS1ABP, CLMN, KAT2B, TENT5C, KDM5B, ARL4A, JAM2, ERAP2, ECI2, APOBEC3A,
NME7, BBOF1, CAMP, HDAC9, SLC2A1, PLCB1, CD27, ZDHHC14, GNG12, VCPKMT, CEACAM8, RHCG, ABCF1, H1-10, DLEU1, SNRK, NDUFB5, TMEM168, RCHY1, MARCKS, MICA, ACSM3, IL18RAP, CHPT1, TXNIP,
PLCL2, H2AZ2, TMEM242, ALAS2, BPGM, PAQR3, EGLN3, LOC730101, PLEKHF2, NUDT11, HBZ, SLC44A4, TFPI, PRG2, DEFA4, RPA2, PIP4K2C, MYNN, JAG1, CFLAR, CD44, TJP2, ZCCHC10, ALDH9A1, ZBTB18,
MAGEA3, UPF2, MGAM, ALDH6A1, TNFSF10, RAB4A, BABAM2, ARFGAP3, TNFAIP8, ADPRM, MPO, TMPRSS2, RPP40, TIMM9, PDCD4, ANKRD28, PRKD1, CEP68, PCK2, TNFAIP3, RELB, CAV1, ADM, IER2, BLNK

Decreased expression (250):
CADM1, SPINK1, KRT23, HMGCS1, PXDN, TCTA, C3, MMP2, SERPING1, ASPN, PCNA, SFTPB, TAGLN, PDGFRL, MFAP5, PLXND1, KRT7, EPHX1, HYOU1, MBL2, PLAAT3, TFF3, ADCY9, H2AX, CX3CR1,
MEF2C, SPON2, ANKRD11, MTUS1, PPIB, FABP4, LPCAT1, LMO2, CD9, HSPA1A, GALNT2, KIAA0930, ANPEP, RAP2A, MYBPC1, A2M, PTGIS, DYNLL1, ACADVL, LY6E, KRAS, MICAL2, THBS2, GLUL, KANK1,
SFRP4, RNPS1, SERPINF1, CHI3L1, ADI1, LAT2, NKX2-1, CXCR4, COMP, C1S, MEG3, ASS1, ASCL1, SUPV3L1, RNASE1, PLXNC1, MTF2, SPIN1, INSM1, MPRIP, DUSP4, FIS1, CALCA, SRSF1, LGALS3BP,
SRPRA, TIMP1, RAPGEF5, TNNI2, RAPSN, PLK2, ABCA2, STIP1, EML3, DCLK1, CACNA2D2, FAM3C, PUM1, ACTB, CTBP2, RUFY3, PLEKHB1, CDK5R1, ICMT, CP, PSMD11, SLC75A1, TIMP3, SFTPA2, DYNC1LI2,
RAP1GAP, ABHD2, CEL, CFH, CSNK1E, HGSNAT, HMGB1, THBS4, CD163, BCAP31, FBXO2, FGL1, C1R, DTX4, MAN2A1, C4BPA, FN1, MAEA, CHD4, SC5D, CCDC92, ACAD8, BEX1, CRK, IRAK1,
FGL2, MCM5, FBXW12, PPARG, PLEKHJ1, TUBB4B, HSD17B2, PTPRE, SETBP1, APLP2, GAREM1, LRRC15, STK25, SLC1A3, ACTA1, CLDN3, PDIA4, SNX7, KLHL41, GRAMD4, NFIB, SLC35D1, CNN3, CRLF1, IFI30,
ETV5, TOX3, PIGG, PTPRD, LIMCH1, LRPAP1, ALB, GAS6, FNDC3B, ITGBL1, ELF5, CD320, ZNF91, KRT19, KIF1A, RALGDS, SST, S100A4, SPRY2, NEAT1, TNFRSF1A, CYRIA, LDOC1, ATP5ME, SEL1L3,
TNFAIP6, SMC1A, KLF6, MED13, ABCA8, RBPJ, ENAH, FBXW7, SKP2, OXTR, MELK, CANT1, AGAP1, UBE4A, TIMM8B, IVD, PPL, DPAGT1, MCUB, SDC2, TBC1D9B, AKAP1, LRRFIP1, AZGP1, ADH1B,
DVL1, SOX11, CILP, NAA15, SLC20A1, TLCD3A, FKBP2, ZNF160, WSB1, FADS1, GLA, KLF2, PHC2, ARAP1, LEPROT, CCR1, SLIT2, RBPMS, RAB14, GAS7, CAMKK2, CHGB, ATP8B1, CD63, STEAP3,
CELF2, SH3BGRL3, FOXO3, PDGFD, IGFBP6, ARL5A, ELAC2, CLU, DDX42, PTP4A2, FLII, SLC26A2, GNA11, HMGB3, TMEM176B, TSPYL5, PRDX1, TYROBP, MYH11, CALHM2, ATP1A2, FEN1, ELOVL1, KIF5B, RRBP1

Gene list: PGAP1
post-GPI attachment to proteins 1. PGAP1 catalyzes the inositol deacylation of glycosylphosphatidylinositol (GPI) at an early step in GPI biosynthesis. Inositol deacylation is essential for the generation of mature GPI capable of attachment to proteins (Tanaka et al., 2004 [PubMed 14734546]).[supplied by OMIM, Mar 2008] (NCBI Entrez Gene Database, 80055)
Link: https://ncbi.nlm.nih.gov/gene/80055
